# alpha-ergocryptine-3900

Organism: Homo sapiens
Source: Harmonizome dataset CMAP Signatures of Differentially Expressed Genes for Small Molecules
Set type: small molecule perturbation
Association: gene-small molecule associations by differential expression of gene following small molecule perturbation
Measurement: gene expression by microarray

Increased expression (98):
- ACACB (acetyl-CoA carboxylase beta)
- AGFG1 (ArfGAP with FG repeats 1)
- ATP10B (ATPase phospholipid transporting 10B (putative))
- ATPAF2 (ATP synthase mitochondrial F1 complex assembly factor 2)
- C3orf18 (chromosome 3 open reading frame 18)
- CACNA1I (calcium voltage-gated channel subunit alpha1 I)
- CAPN10 (calpain 10)
- CARD14 (caspase recruitment domain family member 14)
- CCL22 (C-C motif chemokine ligand 22)
- CCNJL (cyclin J like)
- CD58 (CD58 molecule)
- CDC42 (cell division cycle 42)
- CEND1 (cell cycle exit and neuronal differentiation 1)
- CHN2 (chimerin 2)
- CNOT2 (CCR4-NOT transcription complex subunit 2)
- COL16A1 (collagen type XVI alpha 1 chain)
- COLGALT2 (collagen beta(1-O)galactosyltransferase 2)
- CRMP1 (collapsin response mediator protein 1)
- CYP1A1 (cytochrome P450 family 1 subfamily A member 1)
- CYP2C9 (cytochrome P450 family 2 subfamily C member 9)
- CYP4B1 (cytochrome P450 family 4 subfamily B member 1)
- DAXX (death domain associated protein)
- DLC1 (DLC1 Rho GTPase activating protein)
- DNASE1L3 (deoxyribonuclease 1L3)
- DRD2 (dopamine receptor D2)
- EMC3 (ER membrane protein complex subunit 3)
- ERN2 (endoplasmic reticulum to nucleus signaling 2)
- F11 (coagulation factor XI)
- FBXO2 (F-box protein 2)
- FEZ1 (fasciculation and elongation protein zeta 1)
- FLI1 (Fli-1 proto-oncogene, ETS transcription factor)
- GSK3A (glycogen synthase kinase 3 alpha)
- HBEGF (heparin binding EGF like growth factor)
- HDAC6 (histone deacetylase 6)
- HEMK1 (HemK methyltransferase 1, mitochondrial release factors N(5)-glutamine)
- HR (HR lysine demethylase and nuclear receptor corepressor)
- ICAM1 (intercellular adhesion molecule 1)
- INHBE (inhibin subunit beta E)
- KCNN2 (potassium calcium-activated channel subfamily N member 2)
- LMO1 (LIM domain only 1)
- LPCAT4 (lysophosphatidylcholine acyltransferase 4)
- LRRC15 (leucine rich repeat containing 15)
- MAP2K5 (mitogen-activated protein kinase kinase 5)
- MAPK8IP3 (mitogen-activated protein kinase 8 interacting protein 3)
- MAPT (microtubule associated protein tau)
- MEF2D (myocyte enhancer factor 2D)
- MMP11 (matrix metallopeptidase 11)
- MST1 (macrophage stimulating 1)
- MST1R (macrophage stimulating 1 receptor)
- MYO9A (myosin IXA)
- NMT2 (N-myristoyltransferase 2)
- NUPR1 (nuclear protein 1, transcriptional regulator)
- OLFM1 (olfactomedin 1)
- PARVA (parvin alpha)
- PCBP3 (poly(rC) binding protein 3)
- PCDHGB5 (protocadherin gamma subfamily B, 5)
- PCLO (piccolo presynaptic cytomatrix protein)
- PDHA2 (pyruvate dehydrogenase E1 subunit alpha 2)
- PML (PML nuclear body scaffold)
- PPFIBP1 (PPFIB scaffold protein 1)
- PRDM10 (PR/SET domain 10)
- PRLH (prolactin releasing hormone)
- PRLR (prolactin receptor)
- PRPF18 (pre-mRNA processing factor 18)
- PTK2B (protein tyrosine kinase 2 beta)
- PYHIN1 (pyrin and HIN domain family member 1)
- RCBTB2 (RCC1 and BTB domain containing protein 2)
- RETREG1 (reticulophagy regulator 1)
- RPS4Y1 (ribosomal protein S4 Y-linked 1)
- SAG (S-antigen visual arrestin)
- SARM1 (sterile alpha and TIR motif containing 1)
- SFI1 (SFI1 centrin binding protein)
- SH3BP2 (SH3 domain binding protein 2)
- SIRT5 (sirtuin 5)
- SLC17A7 (solute carrier family 17 member 7)
- SLC1A1 (solute carrier family 1 member 1)
- SLC2A11 (solute carrier family 2 member 11)
- SLC6A9 (solute carrier family 6 member 9)
- SLC7A11 (solute carrier family 7 member 11)
- SRSF7 (serine and arginine rich splicing factor 7)
- STAC (SH3 and cysteine rich domain)
- SUN1 (Sad1 and UNC84 domain containing 1)
- TP53I11 (tumor protein p53 inducible protein 11)
- TPP1 (tripeptidyl peptidase 1)
- TRIM10 (tripartite motif containing 10)
- TRIM36 (tripartite motif containing 36)
- TRPV1 (transient receptor potential cation channel subfamily V member 1)
- TTLL7 (tubulin tyrosine ligase like 7)
- UNC5B (unc-5 netrin receptor B)
- URB1 (URB1 ribosome biogenesis factor)
- USP22 (ubiquitin specific peptidase 22)
- VAMP4 (vesicle associated membrane protein 4)
- WHRN (whirlin)
- ZBTB1 (zinc finger and BTB domain containing 1)
- ZDHHC11 (zDHHC palmitoyltransferase 11)
- ZFP2 (ZFP2 zinc finger protein)
- ZNF862 (zinc finger protein 862)
- ZSCAN12 (zinc finger and SCAN domain containing 12)

Decreased expression (99):
- ITM2C (integral membrane protein 2C)
- ZSCAN2 (zinc finger and SCAN domain containing 2)
- CLSPN (claspin)
- ZNF76 (zinc finger protein 76)
- NPPA (natriuretic peptide A)
- SECTM1 (secreted and transmembrane 1)
- ZNF205 (zinc finger protein 205)
- CBX8 (chromobox 8)
- POU4F2 (POU class 4 homeobox 2)
- SUN2 (Sad1 and UNC84 domain containing 2)
- RAB3IL1 (RAB3A interacting protein like 1)
- FARP2 (FERM, ARH/RhoGEF and pleckstrin domain protein 2)
- EXO5 (exonuclease 5)
- MUC3A (mucin 3A, cell surface associated)
- BICDL1 (BICD family like cargo adaptor 1)
- ONECUT2 (one cut homeobox 2)
- PICK1 (protein interacting with PRKCA 1)
- HTR1E (5-hydroxytryptamine receptor 1E)
- USP36 (ubiquitin specific peptidase 36)
- ALOX12 (arachidonate 12-lipoxygenase, 12S type)
- CD3D (CD3 delta subunit of T-cell receptor complex)
- RIBC2 (RIB43A domain with coiled-coils 2)
- MAST3 (microtubule associated serine/threonine kinase 3)
- CTIF (cap binding complex dependent translation initiation factor)
- IBSP (integrin binding sialoprotein)
- ITGA3 (integrin subunit alpha 3)
- CYP2B7P (cytochrome P450 family 2 subfamily B member 7, pseudogene)
- SYNC (syncoilin, intermediate filament protein)
- AMPD1 (adenosine monophosphate deaminase 1)
- TEP1 (telomerase associated protein 1)
- LIF (LIF interleukin 6 family cytokine)
- FGF23 (fibroblast growth factor 23)
- SPON2 (spondin 2)
- DCAF13 (DDB1 and CUL4 associated factor 13)
- CLDN1 (claudin 1)
- LGALS4 (galectin 4)
- KDM8 (lysine demethylase 8 (putative))
- HOXC4 (homeobox C4)
- HMOX1 (heme oxygenase 1)
- DAAM2 (dishevelled associated activator of morphogenesis 2)
- NBR2 (neighbor of BRCA1 lncRNA 2)
- PITX2 (paired like homeodomain 2)
- CALML5 (calmodulin like 5)
- GMPR (guanosine monophosphate reductase)
- NOCT (nocturnin)
- ETV6 (ETS variant transcription factor 6)
- DEAF1 (DEAF1 transcription factor)
- DLL3 (delta like canonical Notch ligand 3)
- CDC42EP1 (CDC42 effector protein 1)
- GRAMD1C (GRAM domain containing 1C)
- YIF1B (Yip1 interacting factor homolog B, membrane trafficking protein)
- GAMT (guanidinoacetate N-methyltransferase)
- VIPR1 (vasoactive intestinal peptide receptor 1)
- FKBP5 (FKBP prolyl isomerase 5)
- SPTBN2 (spectrin beta, non-erythrocytic 2)
- ALPK1 (alpha kinase 1)
- H2AC16 (H2A clustered histone 16)
- THRAP3 (thyroid hormone receptor associated protein 3)
- HSF4 (heat shock transcription factor 4)
- SLCO2A1 (solute carrier organic anion transporter family member 2A1)
- SCARA3 (scavenger receptor class A member 3)
- EMSY (EMSY transcriptional repressor, BRCA2 interacting)
- FAM131A (family with sequence similarity 131 member A)
- GATA4 (GATA binding protein 4)
- SOAT2 (sterol O-acyltransferase 2)
- OXTR (oxytocin receptor)
- STAB2 (stabilin 2)
- THRB (thyroid hormone receptor beta)
- KCNS1 (potassium voltage-gated channel modifier subfamily S member 1)
- DOC2A (double C2 domain alpha)
- BCO1 (beta-carotene oxygenase 1)
- FOXI1 (forkhead box I1)
- BMP3 (bone morphogenetic protein 3)
- GNG13 (G protein subunit gamma 13)
- TCP10L3 (t-complex 10 like 3 (pseudogene))
- SLC3A1 (solute carrier family 3 member 1)
- TAOK1 (TAO kinase 1)
- CATSPERZ (catsper channel auxiliary subunit zeta)
- KLK8 (kallikrein related peptidase 8)
- ATP10D (ATPase phospholipid transporting 10D (putative))
- HOXC8 (homeobox C8)
- ZFP37 (ZFP37 zinc finger protein)
- CRIP1 (cysteine rich protein 1)
- RNPEPL1 (arginyl aminopeptidase like 1)
- MFGE8 (milk fat globule EGF and factor V/VIII domain containing)
- GADD45G (growth arrest and DNA damage inducible gamma)
- GPR143 (G protein-coupled receptor 143)
- GFI1 (growth factor independent 1 transcriptional repressor)
- GPR87 (G protein-coupled receptor 87)
- SCGB2A2 (secretoglobin family 2A member 2)
- CNR2 (cannabinoid receptor 2)
- CLBA1 (clathrin binding box of aftiphilin containing 1)
- KCNK5 (potassium two pore domain channel subfamily K member 5)
- GPNMB (glycoprotein nmb)
- TSC22D4 (TSC22 domain family member 4)
- FAT4 (FAT atypical cadherin 4)
- C22orf46P (chromosome 22 open reading frame 46, pseudogene)
- CHRNA6 (cholinergic receptor nicotinic alpha 6 subunit)
- GNAT2 (G protein subunit alpha transducin 2)
